# ISLR

Organism: Homo sapiens
Source: CM4AI KOLF21J CRISPRi Gene Perturbation Atlas, Harmonizome

Up-regulated genes (266):
ABCA4, ACAD8, ACOT12, ACVR1B, ADAM20, ADAP1, ADGB, ADORA2B, ADPGK, ADTRP, AIFM3, AIG1, AKR1B15, ALDH3A1, ALKAL2, ALX4, ANKRD53, APLN, APOBEC3H, ARL14EPL, ASB4, ATP13A5, ATP2B2, ATP5MG, ATP6V0D2,
AXDND1, BMP3, BPIFB3, BRICD5, C10orf67, C1orf105, C1QL4, C20orf204, C22orf31, C2orf66, CAPSL, CARD18, CATIP, CATSPERB, CBX3, CCDC87, CCL25, CCR4, CCZ1, CDH10, CDKAL1, CDX4, CEBPE, CFP, CHIT1,
CHRNA4, CHRNA6, CIITA, CLDN22, CLDN5, CLEC6A, CLTB, CNDP1, COL9A2, CPB1, CPLX1, CPSF4L, CRH, CRTC1, CSAG2, CTDSP1, CXCL11, CXCR2, CYTH4, DCAF4L1, DDI2, DDN, DDX11, DHRS11, DLL3,
DLX2, DMBX1, DMRTC1B, DNAAF3, DOC2A, DYNC2H1, EBLN2, EIF3CL, ELAVL4, EMC9, ENDOU, EPN3, ERVV-2, ESPNL, ETV7, FABP1, FAM181B, FAM221B, FAM240C, FCGR2A, FERMT3, FGL2, FHIP1B, FMO2, FOXE3,
FRG2C, FRK, FSHR, GABRR3, GBA3, GCSAM, GDF6, GFI1, GGCX, GGT5, GIPC3, GJB5, GJC3, GJD2, GOLGA8N, GPBAR1, GPR101, GPR52, H1-8, H4C12, HAUS8, HES1, HRH1, HSD17B3, HSP90B1,
IFFO1, IFITM10, IFNE, IHO1, IL17B, IL1A, IL1R1, IL22RA2, IL33, ILF2, INHA, INO80E, INTU, KCNC4, KCNG2, KIF13B, KIF4B, KIF5A, LBX2, LIPK, LMOD3, LOXHD1, LRIT3, LRRC63, MAGEA4,
MAN1A1, MC4R, MEOX2, MFAP2, MIOX, MLIP, MLN, MND1, MRPS31, MS4A6E, MTNR1B, MUC20, MYH13, MYL4, NFILZ, NKD2, NLRP3, NPHP1, NPIPA9, OAZ3, OPRM1, OR51B5, OTOP2, P2RX3, P4HTM,
PABPC1L2A, PCDH9, PCDHB12, PCDHGA2, PDCD1, PDYN, PENK, PFN4, PGLYRP2, PHF24, PIGZ, PITX2, PMCH, PNOC, PNP, PNPLA1, POLR2J, POPDC2, POU3F3, PPIH, PRM1, PTGER2, PTGER4, PTPN20, PTPN22,
PXT1, PYHIN1, RACK1, RASGRP3, RBSN, RGS3, RHCG, RNMT, RPL18A, RPL41, RPS6KA4, RRP1, RSPO3, RXFP2, S100G, SAMD11, SCG2, SERPIND1, SFTPB, SH2D6, SH3GL2, SLC1A2, SLC22A11, SLC23A3, SLC25A34,
SLC28A1, SLC37A2, SLC38A3, SLC39A12, SLC52A1, SNRPB2, SPATA31C2, SPMIP8, SPOCD1, STARD3NL, STEAP1B, SULT6B1, TBX20, TCP11X2, TFF2, THEM5, TMC3, TMEM141, TMEM176A, TMEM182, TMEM31, TMEM86B, TOPAZ1, TRIM15, TRIM67,
TRMT1L, TRPM1, TSHB, TSPAN15, TSPYL1, WNT4, XPNPEP2, ZC2HC1B, ZEB2, ZNF135, ZNF324B, ZNF382, ZNF396, ZNF532, ZNF835, ZSCAN29
